TMEM25
Homo sapiens, CM4AI KOLF21J CRISPRi Gene Perturbation Atlas, Harmonizome

Up-regulated genes (224):
ABCA8, ABHD12, ABL2, ACER1, ACSL5, ACSM1, ACSM2B, ADGB, ADGRE3, ADH7, AMHR2, ANGPTL3, ANKK1, APLNR, ARMCX5-GPRASP2, ATOH7, ATOSA, ATP1B2, B4GALNT2, BANF2, BARHL1, BBS2, BCL2L13, BDP1, C10orf90,
C15orf62, C17orf113, C8A, CBY2, CCN3, CCR3, CD14, CELA1, CES4A, CFAP141, CFAP184, CFAP61, CHAT, CHMP3, CHMP4A, CIB4, CLDN22, CLEC17A, CLEC1B, CLEC9A, CMAS, COL9A2, COMP, CORO6, CR1L,
CST5, CTAGE15, CTAGE9, CTTNBP2NL, CXADR, CXorf58, CYB5R2, CYP2D6, CYSLTR1, DBN1, DENND1C, DHRS3, DLL4, DMRTC1B, DNAJC24, DNAJC5B, DSG3, DYNAP, EEF1B2, EFCAB13, ELOVL3, ERAP2, ERRFI1, ESPNL, EZHIP,
F7, FABP9, FAM187B, FAM24B, FAM90A12, FANCE, FBXL8, FBXO43, FCAR, FGF21, FHL5, FITM1, FMOD, FOXD1, FUNDC1, FUT6, GARIN1A, GARIN1B, GCNT3, GDNF, GJA3, GLS, GPN3, GPR139, GPR52,
GPRC5A, GPX5, GRIN3B, GUCA1A, HCRT, HDGFL3, HJURP, HLA-DMB, HSPA6, HSPB9, HTD2, HTR1B, HUS1B, IFNK, IGF2, IL12A, IL17F, IL26, IL2RB, IL37, IL9R, KCNK4, KCNS1, KIF2B, KLHL35,
KRT83, KRTAP2-3, LDB3, LHX5, LIX1, LKAAEAR1, LOC124906010, LORICRIN, LTF, MAG, MED9, METTL5, MFSD12, MIA, MILR1, MMAB, MRPL10, MS4A2, MSH4, MSS51, MTCH1, MTM1, MUCL1, MYOM2, NCSTN,
NEUROG3, NMI, NOS2, NPIPB12, NPIPB7, NTRK3, NUTM2D, OPN5, OR10A6, OR3A1, PANO1, PATE2, PAX3, PCDHB15, PCDHGB5, PDYN, PEAK1, PGLYRP4, PLA2G1B, PLEK, PODN, POLR2G, POM121, POTEI, PPP1R14C,
PPP2R5E, PROP1, PROX2, PRR18, PSORS1C1, PTP4A1, QPRT, RAPSN, RASEF, RBL2, RP1L1, RTP3, SAA2, SDR9C7, SERPINB3, SGPP2, SH3TC2, SIM2, SLC25A41, SLC26A1, SLC28A3, SLC32A1, SLMAP, SPATA31H1, SPINT4,
SRARP, ST6GALNAC2, TAS2R10, TAS2R31, TBATA, TBX10, TCF21, TESPA1, TFPI, TMPRSS12, TNFSF8, TRIM66, TRPM8, TRPV5, TSSK1B, UBB, UBE2U, USH1G, WIPF2, XCL1, ZC3H14, ZC3HC1, ZNF233, ZNF831
